Organism: Homo sapiens
Source: Harmonizome dataset LINCS L1000 CMAP Chemical Perturbation Consensus Signatures
Set type: small molecule perturbation
Association: gene-small molecule associations by differential expression of gene following small molecule perturbation
Measurement: gene expression by L1000 assay

Increased expression (95):
NFATC3, SPRED2, GNAT1, CELF3, POLR2I, PRKY, VGF, ZNF205, RHOBTB1, DSCC1, CCDC198, SRCAP, EXOSC1, COL4A3, GTF2H4, CNPY4, TMEM147, TNFRSF21, THTPA, RBM17, NVL, ESM1, PCLO, CWH43, SAA3P,
MAGEB3, TP53I11, ZNF23, SIRT7, CTAG2, MSX2, ESRP2, BMP2, CDC7, LATS1, BIRC7, ABCA3, LRPPRC, IL3, MAGOHB, ENTR1, ZFYVE9, SEMA3D, NKAIN1, HOXC10, SURF2, CA12, TUBB2B, ALKBH4, PEPD,
NR2F1, MAPKAPK3, LAMB4, RNLS, LIFR, AKAP12, CHRNA10, TYRO3, ZDHHC6, CCL27, CCDC71, ARHGAP29, MRPS2, CNN3, TEX11, BORCS6, ZNF234, SLC28A1, TIMM50, QTRT1, SF3A3, KCNA10, EFCAB6, MYF5, RFX3,
ETV7, WDCP, PVR, ADRM1, ESR2, PAQR5, DNAJC2, PCOLCE2, ELF5, PPP2R1B, HYAL2, EXTL2, SYCP2, KCTD15, AEN, PRKG2, NOL10, DDC, FANCA, KLF12

Decreased expression (103):
CCNB1, CKS2, CETN1, NOS1AP, DRD5, FPR1, RPS25, KIF14, NAIP, ADAP1, PRPH2, MTMR10, IL1RAPL2, UBQLN4, MR1, CFL1, FKBP15, RPS4X, CASP6, PBRM1, MVB12B, HTR2A, ABCD4, ANKRA2, SNX19,
PDCL, TBCA, UPK3B, GAD2, P2RY13, GTF2H2B, ZNF467, TLR4, IFNA21, CERT1, KLHL2, RABGAP1, SLC25A38, SLC7A4, MANSC1, HFE, PTAFR, DEFA6, DNAJA4, PLSCR1, ABHD4, ZNF721, CAMK2A, EBLN2, RPL10L,
KIR2DL1, C11orf21, EVI2A, PLA2G6, SLC30A5, HECW1, ATP8B1, ARPC2, PRKAR1B, IL17RA, BTF3, CD101, ADORA3, LILRB2, SLC35D2, TMEM144, FILIP1L, SYNGR3, CST3, GTF2H3, RPL9, CELP, AKAP6, CD14, FRAT2,
DIP2A, TJAP1, CX3CR1, PIK3R5, VSNL1, BCORL1, CPNE6, OR10H3, TMBIM4, IPO13, CNIH1, HPCAL4, PABPC3, DENND4C, GPX2, AVPR1B, IPCEF1, SLCO2B1, RPS27, SEC14L5, PTCH2, HMGCS2, RPLP1, SLA, FUT8,
F2R, DCAF4, TSPAN14

Gene set: BRD-K57719270
